Organism: Mus musculus
Source: Enrichr library RNAseq Automatic GEO Signatures Mouse
Set type: genes differentially expressed between conditions of a GEO RNA-seq study

Up-regulated or higher (249):
Rrm2, Ube2t, Sgo2a, Dynlt1b, Mcm7, Gcat, Ube2n-ps1, Acat2, Tpx2, Got2, E2f1, Pola2, Cbx3, Phf19, Nmral1, Plk1, Siva1, Mcm5, Ppp4r2, Cks1b, Hspa2, Ppp2r3c, Nek2, Gng12, Smarce1-ps1,
Brca1, Rfwd3, Ccnb1, Xrcc1, Itpa, Gm28439, Aurkb, Siah2, Mybl2, Nusap1, Knstrn, Tubg1, Gm13841, Gm5148, Prim1, Kif20a, Ung, Orc6, Cdca8, Ccne2, Timm23, Ppia, Pola1, Zfp433, Rad54b,
Ccnd3, Depdc1a, Trbc2, Cep55, Chaf1a, Rpl15-ps3, Cdkn2c, Ezh2, Fdps, Kif2c, Tacc3, Pole2, Ube2c, Wdhd1, Ahcyl, Hmces, Ncaph, Rbmxl1, Nfil3, Nuf2, Rps13-ps1, Gm15501, Tpi1, Arhgap11a, Ttk,
Kpna2, RP23-457I3.2, Odc1, Fancd2, Gm13237, Nutf2, Clip2, Ckap2, Gm6750, Rfc5, Gm10705, Incenp, Snrpc, Pim1, Hmgb1, Mcm3, Sord, Fignl1, Cdc45, Hnrnpa1, Cdca5, Racgap1, Rnf26, Kif23, Rrm1,
Bub1b, Uhrf1, Cdc25a, Ncapd2, Gm10053, Sinhcaf, Rcc1, Diaph3, Dscc1, H2az1, Lig1, Slbp, Mxd3, Ccna2, Lmnb1, Gins1, Cdca2, Ccnb2, Ftl1-ps1, Kcnn4, Kbtbd6, Esd, Cip2a, Anapc5, Zdhhc6,
Sh2b2, Gm8210, Msh6, Rad54l, Cenpn, Dtl, Kif22, Endou, Tipin, Anapc15, Hmgb3, Exo1, Stau2, Chek1, Mcm8, Ercc6l, Hmgb2, Asf1b, Tomm20, Gm5641, Gm10123, Cdc5l, Fbxo5, Cenpm, Pabpc4,
Gm7488, Iqcb1, Dnmt1, Mcm6, Ndc1, Optn, Ift22, Ube2s, Rnaseh2b, Prc1, Rfc4, Ska1, Nelfe, Ccnf, Cenpl, Tdg, Nutf2-ps1, Wee1, Rad51, Tcf19, Cdk1, Sumo2, Spag5, Hmgn2, Cdc20,
Sp140, Birc5, Sgo1, Ticrr, Tfdp1, Ppih, Srp54a, Spc25, Gtse1, Mis18bp1, Acp1, Tuba1c, Eaf2, Amz2, Cenph, Sec61g, Kifc1, Dlgap5, Chaf1b, Cks2, Mcm10, Fen1, Ckap2l, Mcm2, Rps12l1,
Oip5, Parpbp, Tmem254, Mtmr14, Akr1b1, Hmgn3, Cit, Gm35106, Cenpi, Cdca7, Aurka, Glrx3, Kif15, Gas2l3, Ubc, Hnrnpa3, Dut, Dhfr, Gm4631, Gm6136, Stmn1, Zfp934, Dstn, AC125149.3, Gmnn,
Hpf1, Shcbp1, Anxa11, Nlrx1, Cenps, Rpap3, H2ax, Bard1, Zbed4, Tuba1b, Lcp2, Dbf4, Phgdh, Lxn, Ift122, Erhrt-ps, Nup93, Arhgap19, Ndc80, Ssbp3, Mad2l1, Eme1, Pgam1, Fanci

Down-regulated or lower (249):
4930523C07Rik, Adam19, Add3, Adgre5, Adrb2, Aff1, Agl, Akt3, Ampd3, Angel1, Anxa6, Arap1, Arap2, Arhgap9, Arhgef18, Arhgef3, Arid5a, Arrb1, Atp10d, B3gnt2, B3gnt5, B3gnt8, B4galnt1, Bach1, BC094916,
Bcl2, Bcr, Bmi1, Cacna1i, Calcrl, Calhm2, Ccnj, Ccpg1, Ccr7, Cd200, Cd274, Cd55, Cd84, Cdkn1b, Ceacam1, Chd2, Cmah, Cnn3, Cnr2, Cobll1, Coq8a, Crebl2, Csnk1g3, Ctnna1, Ctps2,
Cytip, Dclk2, Dennd5a, Dennd6a, Dgka, Dglucy, Dicer1, Disp1, Dop1b, Dpp4, Edaradd, Elac1, Esyt1, Etv3, Evi2b, Ezh1, Fam169b, Fam43a, Fcer2a, Fgd3, Filip1l, Foxj2, Foxo3, Fry, Fxyd5,
Galnt6, Gbp5, Gdf11, Gimap3, Gimap6, Gimap8, Gm11346, Golm1, Gpr132, Gpr146, Gpr174, Gpr183, Gprasp1, Gucd1, Gvin4, H2-T24, Hddc3, Hhex, Hps3, Hsd17b11, Ifi203, Ifi206, Ifi213, Ifnar1, Ifnar2,
Ift140, Ikbkb, Il10rb, Il27ra, Il2rg, Il5ra, Ipcef1, Iqsec1, Irak2, Irak3, Irf2bpl, Itga4, Itgb7, Itm2b, Jarid2, Kbtbd11, Kdm5b, Kdm7a, Khnyn, Klf2, Klf3, Klhl22, L3mbtl3, Ldlrap1, Lfng,
Lgals8, Lgals9, Limk1, Lmo2, Lpar6, Lynx1, Madd, Malt1, Map3k1, Map3k8, Map4k3, Mfhas1, Mgat4a, Mia3, Mideas, Mllt6, Mndal, Morc3, Mylip, N4bp2l1, Nfkb2, Noc2l, Notch2, Nrros, Osbpl5,
Otud7b, P2ry10b, Pcmtd2, Pde4b, Pdk1, Pecam1, Pgap1, Pglyrp2, Phf1, Pik3ip1, Pik3r5, Pip5k1b, Plac8, Plaur, Plekha1, Pml, Ppm1l, Ppp1r9b, Prkd2, Pstpip1, Rab3gap1, Ralgps2, Rara, Rasgrp2, Rb1,
Rdx, Relt, Rigi, Rin3, Ripor2, Zfp36, Rnf144a, Rps6ka5, Runx3, S1pr1, S1pr4, Samd8, Samd9l, Satb1, Sbk1, Scml4, Sdc4, Sell, Selplg, Serpinb1a, Sesn1, Setd1b, Sfxn3, Sgms1, Sh3bp2,
Shisa5, Sidt1, Ski, Slc17a9, Slc2a3, Slc38a6, Slfn8, Snx33, Socs5, Spns2, Add1, Ssh1, St3gal1, Stk10, Stoml1, Tcp11l2, Tdrd7, Tent5a, Themis2, Tlr7, Tmem154, Tmem163, Tmem71, Tmod3, Tnrc18,
Trim30b, Trim30d, Trim34a, Trim65, Tspan32, Txnip, Ube2d1, Vps37b, Wls, Zbtb18, Zbtb35, Zbtb7b, Zcchc24, Zdhhc14, Zdhhc18, Zfp318, Zfp629, Zfp652, Zfp831, Zmym2, Zmynd11, Zrsr2-ps1, Zswim6, Zyx

Gene set: Differential Programming Aicda Mice GSE47703 2
Study: GSE47703
